Gene set: MAP2K1 knockdown 96h A375
Species: Homo sapiens
Database: Enrichr library L1000 Kinase and GPCR Perturbations
Set type: genes differentially expressed after knockdown, knockout, mutation or overexpression of the named gene
Resource: https://clue.io/

Up-regulated or higher (300):
ZC2HC1C, KEAP1, AHCYL2, TMEM144, PEX7, HEATR6, PRSS23, KIAA0319, KIT, IL3RA, CRYAA, ZNF155, KAZN, ITPK1, DOP1A, GAD2, RAD21L1, TTLL5, SCAND2P, DELE1, C1orf216, DOHH, WDTC1, CHIA, LRRC41,
ZNF460, ERC2-IT1, CAT, H2BC15, PLLP, CDK5R2, NPVF, SLC24A1, CYP7B1, GPR22, PPP4R2, PRDM9, HNRNPM, PMFBP1, TRPC4, DAG1, CDIP1, C5AR2, PCYT1B, PRKAB2, PACC1, NRXN3, RAD52, KIF1A, TLN2,
HEXA, PRKG1, PIN1, LPA, ATP2B3, DAO, MVB12B, SCN11A, VAMP1, PSG11, FCN2, CPN2, GRIA3, XYLB, DNAI4, MARK4, TNK1, RAB11FIP2, KCND1, ADRA1A, SYNJ2, DDX43, ZNF75D, ZNF33B, POGZ,
LOC57399, SLC9A2, ZNF154, KLKB1, ZMYM6, GTPBP10, CYP2C8, HESX1, DYRK1B, GABRB2, FOXO4, NOTCH1, ZNF254, LGI1, BTBD7, PRKCQ, SH3PXD2A, P2RX3, DNAAF1, THRB, SHMT1, NAGLU, HAO1, DHX15, INTS3,
LPAL2, SNRNP35, REPS1, MAT1A, HTATSF1, INE1, CREBL2, TRAPPC6A, MED9, CLCN5, UBC, TTPA, NCOA3, PDYN, DCAKD, SORBS1, SOX3, ANKH, SEC14L3, WRNIP1, DCAF4, TECPR2, KLF17P1, WFS1, CASZ1,
CDH9, RPL23AP53, KIF17, PKDREJ, LOC441204, TAS2R14, TPH1, CHRND, CNR1, DYNC2LI1, TNPO2, PTRH2, BAMBI, AKAP10, GFOD3P, APOBR, MPPED1, SMPD1, MSI1, DNAJC28, GOLGA8H, MAGEF1, PPARA, LDAH, GRM3,
ALMS1, CDH12, IL12RB2, SPAG8, GYS2, BBS9, SCN2B, ASIC2, INSL5, AGAP2, MAGEL2, ZNF214, GLS2, SPP1, DDO, MTRF1, TNFRSF10C, CEP104, RAI14, GRM5, GNAI1, RPS28, HRH4, VPS41, TSKS,
SPATA6L, UNC13A, RRAGB, B3GALT1, ZNF235, ZNF225, ZFP2, MYF5, RNASE1, PPFIA2, PWAR5, BCL2, PGAM1, URB1, PRDM14, LOC647070, KLRA1P, NEURL1, DCTN1, LAPTM4A, MAP3K13, PPIL6, ARHGEF4, REL, SPATA7,
APOF, CEP43, ATP6V0D1, FETUB, TAT, ITIH4, P2RX2, IQSEC2, RUSC2, ELAC1, TAS2R10, IRAG2, ARHGAP1, TRIM23, GRIN2B, CEP68, SLC1A2, MOCS1, GJD2, CARF, PROX1, KCND3, IL1B, ANKRD53, AFDN,
AKAP5, ID2, GLI2, SLC16A8, ABCC9, DHODH, IRF2BP1, SDS, SIK2, AGXT, GRIK5, IFT38, ACVR2A, KLHL29, DBT, NIPAL3, RUBCN, PDE6B, LRTM1, PHF24, ACADSB, PLA2R1, H6PD, IFT27, TMED1,
ENTREP2, GCKR, FXYD7, CCDC9, LOC92249, AGGF1, CNGA1, CSRNP3, H2AP, PAIP2B, HCG4, GNAO1, PIPOX, HLA-DOA, GOLGA8G, WSCD2, ZNF589, PPP4R4, DNAI1, EPM2A, EGR4, TSNAXIP1, SULT1B1, LRRC19, PRG3,
SEMA3D, SLC25A30, CDH22, TBC1D22B, N4BP2L1, NECAB2, FAM90A1, HTR2C, MASP2, SMIM14, CXCL2, CDKL2, NOVA2, DRC3, ITFG2, SOX2, CNTN2, THAP9, TRBV10-2, CYP2B6, MYO15A, PRPF40A, OR7C1, STAG3L1, TP53AIP1

Down-regulated or lower (300):
CNOT9, MCPH1, ADRB1, TYW1, FANCA, RNF40, MYL7, GADD45GIP1, CDK2, EEF1G, KRT37, USH2A, RBMXL2, CDKL5, ADAMTSL4, MRPS16, NOS1, PCDH11X, SUV39H1, FASTKD2, FOXE3, FEV, NUP188, RPS13, SLC8A1,
PFKFB4, RPS15A, TMEM127, SLC5A2, RBMY2FP, SOX1, LOC100131532, KCNJ10, BMP8B, KSR1, ELK4, LGALS1, OBI1, KRT83, PLEKHH3, TTC4, RAB40C, RPS20, TRMT44, CT62, AUNIP, CA5B, SLC5A7, AQP7, USP22,
LCOR, DSCC1, PRPS1L1, TRIO, RPS18, ACOT9, RGSL1, PIWIL2, PLA2G3, H2AC16, IGHG1, ZSCAN32, P2RY4, CHRNB3, TEF, RPS12, MAFK, NPHP1, RPL41, SETD1A, LINC00474, KCNV2, HTR1D, MKRN2, VENTXP1,
PAX4, P4HA2, CAVIN2, GNRH1, TRPM1, ING1, THTPA, CETN1, HSPB1, DOK3, TACR3, ADAM18, RPSA, RPS3A, NOX3, GAGE1, OR2J2, KCNK7, YBX2, PCDHGA9, CRKL, KRT38, TCL6, PXN, CEP250,
RPL32, DCC, COA1, PDC, RXFP3, ANP32CP, ZFTRAF1, CORO1C, H2AC15, KCNH6, A4GNT, EDA, ILF3, MAPK4, DDX23, RPL39, C1orf35, PIGL, UQCRQ, TCF3, FOXN3-AS2, CFL1, FOXL1, EIF5A2, RBM34,
PCIF1, RBP3, PRY, HAND2, RPS16, GMEB1, TBL3, HCN4, ELK1, UBE2C, TRAV8-3, ALPI, NUP88, COX8A, PCDHB17P, COX10, TCOF1, RPS23, NALF2, NOL12, IHH, BAZ2A, NECTIN1, GRIN2C, LENEP,
RLBP1, ARHGEF15, CASR, TTC22, RPL9, MTMR10, MYO7B, UBOX5, NR2C1, PKN2, DLK2, NRF1, ACTL7B, EEF1A1, CRHR2, RPL12, DIAPH2-AS1, AKAP4, UBQLN3, PYGO1, RPS27, PPP3CC, COPS8, CCL25, GARNL3,
EML3, RPL30, BLVRA, FAM76A, LGALS13, CD33, LOC100129648, GJA9, KLF8, KAT8, MYCNOS, SLC25A42, NEUROD6, GPR31, RPL23A, OLAH, RPL7A, FIRRM, GTPBP1, RPS4X, CBL, KRTAP1-3, RPL18, VAC14, RDH8,
OR10C1, FOXN2, KCNAB1, EPS15L1, RPS10, GABRG3, VPS50, ACRV1, RAD54L, TWF2, JAK3, RAD51, BUB1, MTNR1B, MYLK3, LSM12, NPBWR2, CT55, KMT5A, COL4A1, PDE6H, RPLP0, RPS24, LRRC37BP1, NF2,
ABI2, AKIRIN2-AS1, RBM48, TAOK2, ADAM5, WDCP, OR2S2, GJB3, ZBTB7B, FCGR1A, VDAC1, GUCY2F, RPS19, OR5I1, OR12D3, TAAR2, SSX7, NCLN, CDX4, DARS2, BTG4, DHX34, PPY2P, VIPR2, LFNG,
ORMDL2, LHX5, HES2, SLC22A14, ATAD5, RHPN1-AS1, LINC00837, GLE1, GNG13, GRIN2D, TADA2A, CINP, POM121L9P, KIF24, LOC730227, TUB, PTTG2, RPL36AL, DDX51, LOC644450, RPS14, SLC35F6, PAX7, SCIN, B4GALNT1,
MSL2, PRICKLE3, GRK2, FOXN1, LDHB, CHRM2, IRS4, OPRM1, TAF5, LDHAL6B, ADCY10, CABP5, TMLHE, UCP3, ATF6B, MED31, TBR1, BMP8A, NPPC, STK3, TYRO3, TAAR3P, RPS6, GYPB, PFN1
